Gene list: c-Kit-IN-1_SW48
Species: Homo sapiens
Database: Harmonizome dataset Tahoe Therapeutics Tahoe 100M Perturbation Atlas
Description: c-Kit-IN-1 perturbation in SW48 cell line (Tahoe Therapeutics)
Set type: drug perturbation
Association: gene-drug perturbation associations by differential expression of gene following drug perturbation
Measurement: gene expression by RNA-seq

Increased expression (100):
TXNRD1, AGAP1, PHLDA1, MYO5B, GBE1, NDRG1, GPHN, ITGA2, HSPA8, COG5, SIPA1L1, NBAS, UPP1, GOLGA4, MGAT5, CREB5, RAB10, SMYD3, MARK3, ATP2B1, KMT2C, MBOAT2, CCSER1, MACF1, GSK3B,
RPS6KA3, HSP90AB1, CDC42BPA, NUP58, SEPTIN9, SPAG9, TFRC, GARS1, HOOK2, ZFAND3, MYH9, ANK2, MTHFD1L, GPAT3, P4HA1, HIVEP2, ERO1A, NAMPT, SND1, ARFGEF3, RCOR1, LRRFIP1, SLC4A7, MAP4, YWHAZ,
AHNAK, TRIO, ESYT2, TRAF3, ANKRD11, RABGEF1, GMDS, FMNL2, CALU, HOMER1, PLAUR, EEF1A1, GPATCH2L, USP9X, OGT, BIRC3, PCDHB16, DYNC1H1, NGLY1, ABTB3, CDK13, SGPP2, ITGB1, C3orf52, SRRM2,
USP34, BTAF1, CCNY, LAMB3, PRELID2, RNF216, PPFIA1, SEL1L3, SEC24D, PTPRG, SNX9, KLF5, PRKDC, TTC3, PFKP, EEF2, LARGE1, RREB1, HSPA9, CARMIL1, MAP2K1, ANKRD10, SCFD1, CAMKMT, SVIL

Decreased expression (100):
CD36 CD55 PTMA LMO7 GAPDH GPRC5A RPS6 TMSB10 OXR1 RPS8 EZR TPT1 RAD51B RPL35A RPS3 HDAC2 EGFR RPS19 RPS29 ACTG1 PDE4B RPLP1 RPLP2 RPL12 PPFIBP1
RPL19 RPS13 NEK7 RUNX2 HPGD PERP NR4A2 HSP90B1 RPL8 EIF1 RPL31 LOC102724023 RPL34 MT2A RPLP0 RPS24 RPL26 RPS17 RPL23 RPL11 RPS25 RPS14 RPL9 RPL36 CD9
FTL BAMBI RACK1 RPL5 RPS27A NAALADL2 RPS23 TXNIP ZFP36L1 RPS15 CENPF GNAT3 RPL13A AKAP12 ANXA1 RPS12 S100A10 HLA-B SCD KLK10 HILPDA HSPA5 PAN3 RPS5 RPS21
BCL2L1 FTH1 S100A6 AKAP9 ARHGAP42 RPS16 AREG BMP4 RPS10 SMARCC1 NCEH1 SYNE2 TAX1BP1 KLF3 GDF15 EMP1 DEK CTDSPL PHIP TOP2A RPL28 RB1CC1 MYC CPOX MAML3
